Organism: Homo sapiens
Source: Harmonizome dataset LINCS L1000 CMAP Signatures of Differentially Expressed Genes for Small Molecules
Set type: small molecule perturbation
Association: gene-small molecule associations by differential expression of gene following small molecule perturbation
Measurement: gene expression by L1000 assay

Increased expression (24):
- KRT6A (keratin 6A)
- IGL (immunoglobulin lambda locus)
- TNFSF10 (TNF superfamily member 10)
- ME1 (malic enzyme 1)
- IGLV2-23 (immunoglobulin lambda variable 2-23)
- LTF (lactotransferrin)
- TRDV3 (T cell receptor delta variable 3)
- IGKV4-1 (immunoglobulin kappa variable 4-1)
- CA12 (carbonic anhydrase 12)
- H1-2 (H1.2 linker histone, cluster member)
- IGKC (immunoglobulin kappa constant)
- GUSBP11 (GUSB pseudogene 11)
- RAI14 (retinoic acid induced 14)
- RGS2 (regulator of G protein signaling 2)
- CA1 (carbonic anhydrase 1)
- TRD (T cell receptor delta locus)
- VAV3 (vav guanine nucleotide exchange factor 3)
- 1060P11.3
- COG7 (component of oligomeric golgi complex 7)
- HOPX (HOP homeobox)
- MET (MET proto-oncogene, receptor tyrosine kinase)
- KRT6B (keratin 6B)
- IGKV1-5 (immunoglobulin kappa variable 1-5)
- NT5DC2 (5'-nucleotidase domain containing 2)

Decreased expression (11):
FOS, DKK3, EBP, COMP, ROBO1, ADD3, IL1R1, DEFA5, GATM, PEG10, ADIRF

Gene set: BRD-K89329876_-666_MCF7_6.0_h_40.0_um
